Set: Differentially Expressed Soluble Proteins In Striatum Of 12 Wk R6/2 Mice PXD004973
Species: Homo sapiens
Database: Enrichr library HDSigDB Human 2021
Set type: gene signatures collected for Huntington's disease research
Resource: https://www.hdinhd.org/

Genes (797):
ABCC5, ABHD14B, ABI1, ACTB, ACTC1, ACTN1, ACTN2, ACTN4, ACVR1C, ACY1, ADAM22, ADAM9, ADAT1, ADCY5, ADD3, ADSL, AEN, AFG1L, AGPAT1, AGRN, AGTRAP, AHNAK2, AK2, AKAP8L, AKAP9,
AKR1A1, ALB, ALDH1A1, ALDH1A3, ALKBH3, ALKBH4, AMFR, AMMECR1, AMT, ANAPC1, ANK2, ANK3, ANKRD13B, ANKRD63, ANO3, ANXA6, AP2M1, APTX, ARAF, ARAP2, ARF1, ARF3, ARHGAP12, ARHGAP42, ARHGEF2,
ARHGEF7, ARL6, ARL6IP1, ASB3, ASIC4, ASL, ATE1, ATF2, ATG9A, ATP2A2, ATP2B1, ATP4A, ATPSCKMT, B3GALT4, B3GALT5, B3GAT3, B4GALT5, B4GALT6, B9D1, BACE2, BACH2, BANF1, BCL11A, BCR, BEX1,
BEX2, BLOC1S6, BPNT1, BRMS1, BTD, BUB1B-PAK6, C1D, C1GALT1C1, C2, C2CD2L, C3, CACHD1, CACNA1E, CACNB4, CADPS, CALY, CAMKV, CAND1, CAP2, CAPN10, CAPZB, CBR3, CBX8, CCDC136, CCDC149,
CCDC187, CCDC9, CCNB2, CCNL2, CD164, CD320, CDC20, CDH19, CDH22, CDK11A, CDK11B, CDK20, CDKL5, CDT1, CDYL, CELF2, CEMIP, CENPE, CENPH, CEP112, CEP120, CEP290, CERS4, CES1, CES1P1,
CFAP57, CFAP74, CFAP97D1, CHAC2, CHAF1A, CHEK2, CHIC2, CHPT1, CHRM2, CHRNB2, CHST1, CHST11, CHST12, CILK1, CLEC4A, CLEC4C, CLEC4E, CLEC7A, CLOCK, CMAS, COG8, COL3A1, COMP, COPE, COQ6,
COX4I2, CRABP1, CRAT, CRK, CRLF1, CTBS, CTDSP1, CTDSP2, CTSC, CUEDC1, CX3CR1, CXCL14, CYB5R1, CYB5R3, CYP2J2, CYP39A1, CYP46A1, CYP4F11, CYP4F12, CYP4F2, CYP4F3, DAG1, DAGLA, DAZAP2, DBN1,
DCAF17, DCK, DCT, DCTN1, DCTN5, DCTN6, DDC, DDR2, DDX20, DDX25, DEAF1, DEDD, DGAT2, DGKB, DHCR7, DHRS4, DHRS4L1, DHRS4L2, DIO2, DIRAS2, DLAT, DLG1, DNAAF5, DNAH5, DNAJB7,
DNAJC6, DNASE1L1, DNM1L, DOCK1, DPF1, DPF3, DPH1, DRAM1, DRD1, DST, DTWD1, DUSP10, DUSP3, DUSP6, EARS2, ECEL1, ECI2, EEF1D, EFEMP2, EGFLAM, EHD3, EIF4G2, ELAC2, ELF2, ELMOD1,
ELOA, ELOVL2, ELOVL7, ELP4, EMC9, EMCN, EPB41L3, EPM2A, ERN1, ETV6, FAABTP, FADS3, FAM120A, FAT2, FBN1, FBXL6, FBXO25, FBXO44, FBXW4, FBXW5, FCGR1A, FCGR1BP, FGFR2, FIZ1, FKBP14,
FKBP3, FOXP4, FRAT1, FRAT2, FRS2, FSIP1, FUZ, GABBR1, GABRA4, GABRG1, GAL3ST1, GALK2, GAPDH, GCC1, GCNT1, GGA2, GGT1, GGT2P, GGT3P, GGT5, GGTLC1, GGTLC2, GGTLC3, GIT2, GK2,
GLCE, GLG1, GMPS, GNAL, GNAO1, GOLT1A, GPAM, GPCPD1, GPR75-ASB3, GRAMD1B, GRIN2D, GRIPAP1, GTF3C6, GYG1, H1-2, H3C13, H3C14, H3C15, H3C2, HAPLN3, HBP1, HCN3, HCN4, HDHD5, HEBP2,
HECW2, HEPH, HGSNAT, HIC2, HM13, HNRNPC, HNRNPCL1, HNRNPCL2, HNRNPCL4, HNRNPD, HNRNPLL, HOMER1, HPX, HRG, HS6ST1, HSBP1, HSPA1A, HSPA1B, HSPBAP1, HSPE1, ICOSLG, IFRD2, IFT70A, IFT70B, IFT81,
IL1RAP, IL1RAPL2, IMMT, INF2, ING5, INIP, INPP4A, IPO4, IQSEC1, IRAG2, IRGM, ITCH, ITFG1, ITPKA, ITSN1, JADE3, KBTBD4, KCND3, KCNH7, KCNIP3, KCNN1, KCNQ2, KDM4A, KIAA1217, KIAA1549L,
KIF14, KIF9, KLF13, KRT1, KRT16, KRT2, LAMC1, LAT2, LDB3, LDLRAP1, LETMD1, LGALSL, LGR4, LMBRD1, LONRF3, LOXL3, LPL, LRP12, LRRC28, LRRC7, LRRN1, LY6G6E, LY6H, LYNX1, LYNX1-SLURP2,
LYPD6B, LYRM1, MACF1, MAD2L1, MAD2L1BP, MAGEH1, MAP1A, MAP2, MAP2K2, MAP7D1, MAP7D2, MAPK8IP3, MARCHF7, MARCHF8, MARF1, MBD1, MBNL2, MCC, MCEMP1, MDN1, MECR, MED20, MED29, MED4, MELTF,
MERTK, METAP1D, MFSD2A, MGLL, MID2, MINK1, MINPP1, MLF1, MLLT1, MMP16, MPND, MRI1, MSL3, MSRB1, MT-CO3, MTHFR, MYCBP2, MYL3, MYO10, MYO9B, MZF1, NAA15, NAGK, NAIP, NAPSA,
NCAM1, NCOR1, NDNF, NECAB3, NECTIN3, NEK1, NEK7, NEU1, NFATC2IP, NGEF, NIN, NIPA2, NIPAL1, NKAIN3, NKAIN4, NLRP1, NOC2L, NOS1, NOSIP, NPAS3, NPHP4, NR4A3, NRIP1, NRIP3, NSMF,
NUDT22, NUFIP1, NUSAP1, NUTF2, NVL, NXN, OBSCN, ODF2, OLIG1, OLR1, OMA1, ORC1, ORC5, ORM1, ORM2, OSBP, OSBPL3, OSTM1, OTOF, P3H1, P4HA1, P4HB, PACRG, PACRGL, PADI4,
PAK6, PAM, PANK4, PARD6G, PCBD2, PCDHGA8, PCM1, PDCD6, PDE10A, PDE1B, PDF, PDK3, PDRG1, PEDS1, PEDS1-UBE2V1, PEF1, PEX11A, PGK1, PGM5, PGP, PHACTR1, PHACTR4, PHF1, PHF11, PHF5A,
PIGN, PIK3CA, PLBD2, PLD1, PLEKHA3, PLEKHA7, PLEKHJ1, PLGRKT, PLPP2, PLPPR4, PLXNA1, PMEPA1, PMF1, PMF1-BGLAP, PMM2, PNP, PODXL, POLD3, POLK, POLM, POLR1D, POLR3D, POP7, PPFIA3, PPIC,
PPP1R9A, PRDX1, PREPL, PRKN, PRMT1, PRPS1, PRR15, PRRC2C, PRXL2B, PSIP1, PSMA1, PSMD1, PSMD4, PSME1, PSME3, PSMG1, PTBP1, PTDSS2, PTPN13, PTPN5, PTPRN2, PTX3, PUS3, QPCT, RAB11A,
RAB5C, RAD1, RAD18, RAD9A, RAI14, RAMP1, RAPGEF5, RARRES2, RASAL3, RASD2, RASGRP2, RBM6, RBMXL2, RCAN3, RCC1, RCL1, RECK, REEP1, RELCH, RETREG2, RFX3, RFXANK, RGS1, RGS8, RHBDD3,
RHOBTB1, RHOH, RHOJ, RNASE4, RNF139, RNFT1, RNGTT, RNPEP, RP2, RPH3A, RPL24, RPL39, RPLP2, RPN2, RPS6KA4, RPUSD4, RRAGD, RSU1, RTCA, RTP4, S1PR3, SAA1, SAA2, SAA3P, SACK1D,
SAMD8, SAP30, SCP2, SEC31A, SELENOK, SEMA6D, SEPTIN10, SERINC3, SERPINA3, SERPINB3, SERPINB4, SERPINE2, SERPINH1, SETBP1, SFXN2, SGF29, SGMS2, SH3BGRL, SH3BP1, SHANK3, SHCBP1, SHH, SKI, SLAIN1, SLC10A4,
SLC15A4, SLC1A2, SLC20A1, SLC22A4, SLC22A5, SLC25A3, SLC25A42, SLC25A51, SLC25A52, SLC25A53, SLC2A5, SLC2A8, SLC30A3, SLC35A2, SLC40A1, SLC4A3, SLC7A7, SLCO1A2, SLFN12, SLFN12L, SLIT3, SLURP2, SMAD9, SMAP1, SMARCC1,
SMIM1, SMIM20, SMPX, SMYD5, SNAP25, SNAPC3, SNCB, SNPH, SNRNP48, SNX12, SOCS6, SON, SORD, SOWAHA, SPAG6, SPAG9, SPEG, SPRYD3, SPTBN2, SPTBN5, SRD5A3, SREBF1, SRF, SRP19, SRP72,
SRSF10, ST6GALNAC3, ST6GALNAC4, STAG1, STING1, STK32B, STK38, STK4, STRN, STXBP5L, SUFU, SUPT5H, SYDE2, SYNDIG1, SYNGAP1, SYNGR2, SYNJ2, SYNPO, SYT10, SYT11, SYT3, SYT9, TACC3, TAP2, TAPBPL,
TAS2R4, TBC1D24, TBC1D25, TBCK, TCF12, TCIRG1, TDP2, TEKT1, TEKT3, TF, TGFBR1, TH, THAP11, THRAP3, TIMELESS, TIPE3, TLE5, TLR2, TLR6, TM9SF1, TMEM120A, TMEM161A, TMEM176A, TMEM254, TMEM266,
TMEM35A, TMEM70, TMOD1, TMPRSS11CP, TMPRSS13, TMSB10, TMUB1, TMX1, TNNI1, TOB2, TOM1, TOM1L1, TOM1L2, TOR1AIP2, TP53I11, TPM1, TRA2B, TRAP1, TRAPPC11, TRERF1, TRIL, TRIM13, TRIM21, TRIM39, TRPC5,
TRPM3, TSC1, TSC22D3, TSEN34, TSN, TTC32, TTC38, TUBA8, TUBB4A, TWSG1, TXLNG, UBA3, UBE2J1, UBXN6, UCHL5, UFC1, USP12, UTP3, VAMP5, VPS35, VPS41, VPS72, VSTM2B, WASL, WDR41,
WRAP73, WWTR1, XPOT, YDJC, YRDC, YTHDF2, ZBTB32, ZCCHC17, ZFAND2A, ZFP37, ZKSCAN1, ZMAT2, ZMYM6, ZNF202, ZNF263, ZNF280C, ZNF319, ZNF414, ZNF580, ZNF654, ZRANB2, ZSCAN25
